Organism: Rattus norvegicus
Source: Enrichr library DrugMatrix
Set type: genes differentially expressed in rat or human cells and tissues after a compound
Resource: https://ntp.niehs.nih.gov/drugmatrix/

Up-regulated or higher (317):
Aadat, Abca2, Abhd14a, Abhd17c, Acsl4, Acsm2, Acss2, Acta2, Acy1, Adora3, Aif1, Ak4, Akap4, Aldh16a1, Alpk3, Anpep, Apoo, Aqp7, Arl8a, Arpc1a, Aspa, Asxl1, Atp5f1a, Atp5mf, Atp5pb,
Atp6ap2, Atp6v0b, Atp6v0e2, Atp6v1f, Babam2, Bach1, Banf1, Bbs2, Bcl7c, Bdh2, Bkgd, Bles03, Bri3, Bzw1, C1qbp, Calb1, Calml4, Capn15, Ccni, Cct2, Cd63, Ces1c, Chdh, Chmp6, Chordc1,
Chpt1, Chst10, Ciao2a, Clcn1, Clta, Cox7b, Cpq, Cpt1a, Creld2, Crym, Cth, Ctsh, Cyp2e1, Dao, Dapk1, Dcxr, Defb1, Dhtkd1, Dio1, Dnaja2, Dph3, Dpp4, Dpys, Dusp2, Dusp7,
Dynll1, Echs1, Eci3, Eef1b2, Eef1g, Egf, Ehhadh, Eif3h, Eif4g2, Elovl1, Enpep, Eps8l2, Esd, Faap24, Fah, Fam20c, Farsb, Fbxo22, Fbxo9, Fh, Fmnl1, Fmo3, Fmo5, Folr1, Fth1,
G0s2, G6pc1, Gabarap, Galnt11, Galnt2, Gc, Gchfr, Gclc, Gclm, Gdi2, Gjb1, Gk, Glb1, Gldc, Glod4, Glod5, Glul, Glyatl2, Gnpnat1, Gpc4, Gpx3, Grhpr, Gsr, Gsta2, Gstm1, Gsta3,
Gstp1, Guk1, Hacl1, Hadh, Herpud1, Hibadh, Higd2a, Hmga2, Hmgb1, Hnmt, Hnrnpf, Hnrnpk, Hoga1, Hrg, Hsbp1, Hsd11b2, Hspa5, Hspa8, Hspe1, Hypk, Ibsp, Id2, Inhbe, Inmt, Ivns1abp,
Kcna2, Kiaa1191, Klf15, Klrb1f, Kmo, Kmt2b, Krt7, Lactb2, Lage3, Lamp1, Lamtor2, Lamtor4, Lmcd1, LOC103690178, Maf, Mag, Manf, Map2k5, Mccc1, Med1, Mgat3, Mgp, Mlycd, Mme, Mmp2,
Mpst, Mrpl18, Mrpl27, Mrpl53, Mrps28, Mrps5, Mrps7, Msrb1, Mtch2, Mtrf1l, Nat8f3, Ndrg1, Ndufb11, Ndufb5, Ndufb7, Ndufs2, Ndufs6, Necap1, Nfib, Nherf1, Nipsnap1, Nlgn2, Nlrp6, Nme2, Nme3,
Nop10, Npc2, Nptxr, Nudt4, Odc1, P4hb, Pabir1, Pacsin2, Paf1, Papss1, Pbld1, Pck1, Pcsk7, Pdcd6, Pebp1, Pecr, Perp, Pfdn1, Pfdn2, Pkd2, Pklr, Plaat3, Pld2, Pold4, Polr2c,
Polr2f, Popdc2, Ppp3r1, Ppp4r3a, Prcc, Prdx1, Prlr, Prss8, Psma4, Psma6, Psph, Ptgds, Pth2r, Pxmp2, Qki, Rab5if, Rai14, Ran, Ren, Rfk, Rida, Rpl29, Rpl35a, Rpl6, Rps20,
Rps3a, Rps5, Rps7-ps20, Sc5d, Scn4a, Scp2, Sdf4, Sdhd, Selenbp1, Selenop, Sephs2, Slc25a33, Slc29a3, Slc37a4, Slc3a1, Slc3a2, Slc6a18, Slco1a1, Smad5, Smndc1, Snw1, Sod1, Spcs3, Ssna1, Stmp1,
Sult1c2a, Tacr1, Taf13, Tent4b, Thap4, Tmbim6, Tmed10, Tmem252, Tnf, Tnfsf12, Tns1, Tomm20, Tprkb, Tpt1, Tsc22d3, Tsc22d4, Ttc13, Txn1, Ube2f, Ube2g1, Ube2v2, Ugdh, Ugp2, Umod, Uqcrh,
Usp2, Usp40, Vamp2, Vdr, Vmp1, Vps29, Vps51, Wdr77, Wsb2, Xpo1, Xylb, Ywhah, Zfp638, Zfp746, Zfx, Zfyve21

Down-regulated or lower (283):
Sdhb, Atp6v1a, Abcb10, Anxa5, LOC690109, Lsm14a, Slc7a12, Tff3, Pgap6, Tln2, Plpp3, Rbis, Acp2, Rps19, Sptlc1, Rab11a, Slc17a5, Atp5f1c, Igfbp5, Nid2, Mrpl15, Gadd45a, Prph, Marcks, Acyp1,
Diaph1, Srsf5, Rpl12, Ammecr1l, Zdhhc16, Pacc1, S100a4, Son, Tollip, Ap2m1, Ermp1, Gucy1b2, Mfn2, Ctnnal1, Laptm4b, Atp6v1c1, Slc25a3, Itm2c, Hao2, Tmem50a, Ubl3, Lsm5, Atp5mc1, Tjp1, Tgm2,
Uso1, Dab2ip, Uba2, Fos, Atp1b1, Adprs, Anxa1, Klk1b3, Adss2, Mavs, Sccpdh, Fbxw5, Lrp2, B3galnt1, Serbp1, Zeb1, Ldha, Manba, C17h6orf62-ps1, Rps8, Slc4a4, Khk, Anapc2, Vegfa, Sft2d2,
Psma5, Ephx2, Lypla2, Akr1a1, Tmem176a, Podxl, Ccdc47, Xpo7, Rpl10a, Septin4, Vamp4, Nfe2l2, Lhpp, Rbmx, Use1, Acaa2, Retsat, Fam98a, Atp5f1d, Mpc1, HIST1H4B, Cycs, Isyna1, Smagp, Casr,
Arhgef12, Fcgrt, Tmem183a, Apcs, Tst, Cdh1, Atp5mc2, Nnt, Epcam, Ddc, Rack1, Uap1l1, Dync1li2, Phb2, Rbp1, Abhd8, LOC100910973, Acadl, HIAT1, Rnf10, Rpl10, Adamts1, Ethe1, Slc25a30, LOC302085,
Cisd1, Txndc12, Cxxc5, C13h1orf115, Cln6, Rpl39, Psat1, Nudt16l1, Dnpep, Gphra, Mrpl9, Rnpep, Ccdc12, Pnrc1, Btf3, Sptbn1, Snrnp27, Zfp36l1, Map4k3, Pxmp4, Wdfy1, Cideb, Tuba1b, Ndufb8, Snx5,
H1f0, Slc19a1, RGD1561181, Rtl8a, Mgmt, Vdac3, Cnot10, Slc25a4, Eps8, Sumo3, Zfand6, Slc38a2, Pitpnb, RT1-Da, Cdipt, Atp5mc3, Ggh, Bsg, Akr7a3, Mgst1, Hmgn1, Nrep, Npm1, Rps15, Psme4,
Sparc, Rpsa, Ube2b, Gal, Rps6, Nsmaf, Tsen34, Tbce, Psmb3, Psmd12, Mrps35, Upb1, Atp6v1h, Plcg1, Akr1b1, Ndufv2, Clpx, Rbm8a, Spp2, Mxd4, Tagln2, Klf9, Coa5, Palm2akap2, Sft2d1,
Dpp7, Bex3, Eif3g, Sostdc1, Eif5, Fahd2a, Cops4, Ankrd13c, Alas2, Selenof, Exosc4, Stip1, Hprt1, Sypl1, Ctsl, Abi1, Lamp2, Myh9, Agrn, Bnip3l, Ccl2, Tspan3, Sod2, Cd74, Rab17,
Clcnka, Cdc42, Plac8, Ankmy2, Pcbp1, Abhd14b, Mrpl16, Pom121, Pgam1, Dcn, Mal2, Pyroxd2, Tmem256, Cltrn, Brox, Btbd1, Cnn3, Col6a3, Zfp469, Arl2bp, Rnf7, Ybx3, Ddx6, Trim27, Rhcg,
Map3k12, Nsun2, Fbxo7, Mat2b, LOC100125365, Psmc2, Uhrf2, Sf3b2, Csde1, Mtarc2, Cd48, Psmb7, Mpp1, Pttg1ip, Ltap1, Tmlhe, Gbe1, Cstb, Ctsf, Cul3, Tmed7, Trim35, Pmpca, Tspan12, Tubb4b,
Rpl23, Emc10, Hbs1l, Gle1, Nap1l4, Cdv3l1, Coprs, Rarres2

Gene set: Bithionol-59 mg/kg in Corn Oil-Rat-Kidney-0.25d
